Organism: Homo sapiens
Source: Harmonizome dataset NIBR DRUG-seq U2OS MoA Box Gene Expression Profiles
Set type: drug perturbation
Association: gene-drug perturbation associations by differential expression of gene following drug perturbation
Measurement: gene expression by RNA-seq

Increased expression (11):
- FKBP1A (FKBP prolyl isomerase 1A)
- GPX4 (glutathione peroxidase 4)
- TYMS (thymidylate synthetase)
- APRT (adenine phosphoribosyltransferase)
- CALU (calumenin)
- RPL37 (ribosomal protein L37)
- ANAPC11 (anaphase promoting complex subunit 11)
- RPL27A (ribosomal protein L27a)
- CHRNB2 (cholinergic receptor nicotinic beta 2 subunit)
- LGALS3BP (galectin 3 binding protein)
- ESAM (endothelial cell adhesion molecule)

Decreased expression (1):
RPS7

Set: CA-43-WF29_0.01uM
Dose=0.01uM, (2R)-1-[2-[hydroxy(phosphonooxy)phosphoryl]oxyacetyl]pyrrolidine-2-carboxylic acid, Cholesterol Biosynthesis Inhibitors targeting MVD (Novartis, 44306159)
Link: https://pubchem.ncbi.nlm.nih.gov/compound/44306159
